Set: LJP006 SKBR3 3H-CGP-60474-0.12
Species: Homo sapiens
Database: Enrichr library LINCS L1000 Chem Pert
Set type: genes differentially expressed after treatment with a drug or compound
Resource: https://clue.io/

Up-regulated or higher (71):
- ADH1C (alcohol dehydrogenase 1C (class I), gamma polypeptide)
- CPS1 (carbamoyl-phosphate synthase 1)
- HMGCS2 (3-hydroxy-3-methylglutaryl-CoA synthase 2)
- SRPX (sushi repeat containing protein X-linked)
- AKR1C2 (aldo-keto reductase family 1 member C2)
- PDGFD (platelet derived growth factor D)
- THBS2 (thrombospondin 2)
- PLA2G2A (phospholipase A2 group IIA)
- ADA2 (adenosine deaminase 2)
- GSTA1 (glutathione S-transferase alpha 1)
- NID2 (nidogen 2)
- PLS3 (plastin 3)
- CYP2C18 (cytochrome P450 family 2 subfamily C member 18)
- COL6A1 (collagen type VI alpha 1 chain)
- ACOX2 (acyl-CoA oxidase 2)
- LAMA4 (laminin subunit alpha 4)
- ZNF589 (zinc finger protein 589)
- COL6A3 (collagen type VI alpha 3 chain)
- TIMP3 (TIMP metallopeptidase inhibitor 3)
- PIR (pirin)
- CD36 (CD36 molecule (CD36 blood group))
- PTGS1 (prostaglandin-endoperoxide synthase 1)
- PRKACB (protein kinase cAMP-activated catalytic subunit beta)
- FCGBP (Fc gamma binding protein)
- ALDOB (aldolase, fructose-bisphosphate B)
- A2M (alpha-2-macroglobulin)
- EPB41L3 (erythrocyte membrane protein band 4.1 like 3)
- DPYD (dihydropyrimidine dehydrogenase)
- MDFIC (MyoD family inhibitor domain containing)
- ME1 (malic enzyme 1)
- CDH1 (cadherin 1)
- MME (membrane metalloendopeptidase)
- EPHX2 (epoxide hydrolase 2)
- CHL1 (cell adhesion molecule L1 like)
- CPVL (carboxypeptidase vitellogenic like)
- COL3A1 (collagen type III alpha 1 chain)
- RNF130 (ring finger protein 130)
- ZNF91 (zinc finger protein 91)
- IGFBP2 (insulin like growth factor binding protein 2)
- COL1A2 (collagen type I alpha 2 chain)
- UGT2B15 (UDP glucuronosyltransferase family 2 member B15)
- TMT1A (thiol methyltransferase 1A)
- PAPSS2 (3'-phosphoadenosine 5'-phosphosulfate synthase 2)
- TFF1 (trefoil factor 1)
- HLA-DPA1 (major histocompatibility complex, class II, DP alpha 1)
- CP (ceruloplasmin)
- SLC12A2 (solute carrier family 12 member 2)
- ADH1B (alcohol dehydrogenase 1B (class I), beta polypeptide)
- HSD17B4 (hydroxysteroid 17-beta dehydrogenase 4)
- PCK1 (phosphoenolpyruvate carboxykinase 1)
- AEBP1 (AE binding protein 1)
- HIBCH (3-hydroxyisobutyryl-CoA hydrolase)
- BEX3 (brain expressed X-linked 3)
- UGT2B28 (UDP glucuronosyltransferase family 2 member B28)
- COLEC12 (collectin subfamily member 12)
- ITGA6 (integrin subunit alpha 6)
- FABP4 (fatty acid binding protein 4)
- KNG1 (kininogen 1)
- AKR1C3 (aldo-keto reductase family 1 member C3)
- CILP (cartilage intermediate layer protein)
- COL11A1 (collagen type XI alpha 1 chain)
- MXRA5 (matrix remodeling associated 5)
- LGALS4 (galectin 4)
- SELENOP (selenoprotein P)
- ANG (angiogenin)
- COL10A1 (collagen type X alpha 1 chain)
- FABP1 (fatty acid binding protein 1)
- SLC1A1 (solute carrier family 1 member 1)
- NID1 (nidogen 1)
- PXDN (peroxidasin)
- ZDHHC11 (zDHHC palmitoyltransferase 11)

Down-regulated or lower (77):
ADO, AQP3, AURKA, BAMBI, CALML5, CANT1, CCNE1, CCNF, CDKN1B, CEBPB, CHIC2, CLP1, DBF4, DDIT4, DEFB1, DKK1, DNAJB1, DNAJB9, DNTTIP2, DUSP1, DUSP5, EREG, FASTKD5, GDF15, GEM,
HERPUD1, HES1, HOMER1, HSPA8, ID1, ID2, ID3, IER3, IER5, JMJD6, JUNB, KRT14, KRT17, KRT23, KRT7, LBH, MAPK6, MAT2A, MCL1, MMP7, MYC, NET1, NFKBIA, NUP62, NXT1,
PLK2, PMAIP1, PROM1, RBM15, RHOB, RND1, RNF19B, RPP38, SFN, SIK1, SLC30A1, SLC7A5, SLPI, SMAD7, SMG8, TACSTD2, TBP, TBPL1, TBX3, TGIF1, TIPARP, TM4SF1, TUBA4A, USP1, ZFP36L2,
ZNF217, ZNF22
